HOXD13
Homo sapiens, Harmonizome dataset CM4AI KOLF21J CRISPRi Gene Perturbation Atlas

homeobox D13. This gene belongs to the homeobox family of genes. The homeobox genes encode a highly conserved family of transcription factors that play an important role in morphogenesis in all multicellular organisms. Mammals possess four similar homeobox gene clusters, HOXA, HOXB, HOXC and HOXD, located on different chromosomes, consisting of 9 to 11 genes arranged in tandem. This gene is one of several homeobox HOXD genes located in a cluster on chromosome 2. Deletions that remove the entire HOXD gene cluster or the 5' end of this cluster have been associated with severe limb and genital abnormalities. Mutations in this particular gene cause synpolydactyly. [provided by RefSeq, Jul 2008] (NCBI Entrez Gene Database, 3239)

Set type: gene perturbation
Association: gene-gene perturbation associations by differential expression of gene A following perturbation of gene B
Measurement: gene expression by RNA-seq

Increased expression (372):
CCDC63, UBE2U, TRPV6, ADAMTSL2, PCDH9, C9orf152, MS4A14, TTLL8, CHL1, GAGE12F, DLL4, ADAT3, BRICD5, MUC22, CRYGS, BFSP2, FAM221B, ANKRD34A, ZNF560, PAX8, PAX2, PAX6, LILRB4, MSC, NFAM1,
FNDC7, MUSK, NUGGC, ALPK2, PECAM1, TRIM73, SLC39A4, UNC45B, CYP26A1, TAS2R13, GALNT9, POPDC2, OR14A2, MYOZ1, RAB7B, KCNK15, ANGPTL3, SPDYE2B, TTC36, MSLN, SYTL4, MAPK8IP2, TRPM2, CLCA1, CYP2C19,
C16orf54, GRM6, MPL, CLEC14A, CYP27B1, SPX, ETV7, FAM181B, TNFSF4, LOC105378220, ITIH4, NWD2, ZNF804A, SLC10A6, DNAH2, ACRBP, RNASE6, FGF10, LRTM3, BNC1, FRG2C, MLN, SLC2A5, TMPRSS4, TMEM196,
DOK7, PCP4L1, TRPA1, LEKR1, CNTN5, DLK1, ARHGAP15, ABHD15, CNTFR, PNLIPRP1, FDXACB1, CIMAP2, KIF1C-AS1, REELD1, C17orf113, H3-7, SEPTIN12, MEIOSIN, CFAP100, FLACC1, JAML, MSANTD5, CARMIL3, PYCR3, KY,
RAG2, CCDC121, IFNL2, CYP26C1, TBX20, SIX1, TMPRSS11F, SLC5A2, SLC5A1, SPAM1, SLC16A11, MUC6, CRB1, UGT1A8, RAX, PCDHB6, TM4SF20, RASSF10, OR2A5, ACTL8, C1QTNF1, ARHGEF38, RUNX3, TLR3, HAPLN1,
NPIPB9, CXCL16, MSX2, IDO2, FCER2, CALCA, LCAT, ZBTB16, CFAP99, PCDHB12, SLC25A45, MT1M, BMX, FAM209A, AGXT2, RASGRP3, PPP1R14C, RGCC, SFRP5, ZEB1, KLK4, FSHR, SPATA9, MAP2, GDF6,
POU2AF1, PAGE4, KCNK4, OLR1, MYO3B, EDN1, CEBPE, GSTT2B, LYG1, KLHL1, AQP4, BPIFB4, KCNF1, SH2D4B, ZC3H12D, VAV1, PLA2G2C, ARHGAP40, FAM151A, GBX2, ACSS1, SYT5, MB, BTG4, SLC36A2,
PDK4, GCNT7, EIF4E1B, SPATA16, MSMP, GPR61, CTSS, PRTN3, SLC6A20, HIGD2B, LHX5, HSD11B1, SEL1L2, PFN4, GPC3, LDLRAD2, NMBR, TF, CEACAM16, TBPL2, GNG8, FCN3, DCAF12L2, CSPG4, TMEM187,
OPTC, MAPK10, MAPK11, FZD1, EPX, NUTM2G, ERP27, MC5R, SLC24A4, WDFY4, TBC1D28, HS3ST6, BBS9, DPP10, LHX2, SIX6, TBX6, CSRNP1, BASP1, SIX3, ADAMTS6, LIX1, BLOC1S3, LRRC4C, LTBP1,
ERAP1, DYDC2, PPP4R1, CKB, INPP1, PTN, IL17RD, FRY, SVIL, DTX3, SLC25A51, HDAC10, SAT1, TENM3, SHOC2, BAIAP2L2, TSLIG1, PLA2G4A, SPDYE12, SMTNL1, WSCD2, DLEC1, CDH12, NUDT19, ACCS,
TMEM255B, GREB1L, ZNF317, DACH2, CAMK2D, SLC12A9, PAMR1, HCFC1R1, TMSB4X, THOC1, PALLD, FBN2, KMT2D, EPHA5, TMSB10, IRX3, LMNTD1, STYXL2, NEK4, FZD5, CFAP119, NDST4, ICA1L, FEZF1, TSPEAR,
SEZ6L, PLXDC1, NRCAM, DCAKD, AFG3L2, RPRM, CEP128, RGL1, PTPRG, DLX5, RPL36, CADM1, ERBB4, SHTN1, DTWD2, IDUA, DARS1, RNPS1, RNF19A, FBXL16, ARHGAP21, ROR2, REV3L, RBMX, DACH1,
RAD21, ASIC2, RUFY1, KIAA1586, KRT8, RAD51B, TMEM161A, FKTN, CEMIP2, NUSAP1, LRMDA, PLEKHG1, RTN3, RASSF1, GCC2, FGFBP3, ID2, MACROD2, MSL2, GLI3, CATSPERB, NR6A1, CFAP68, AHCTF1, OGDH,
FRZB, LMAN1, ANKRD40, ALG3, PHF20L1, GAS2, SELENOP, FLOT2, CDKN2D, SLC38A4, NDUFB1, ZNF649, ADAM17, DENND1A, KLK1, AUTS2, SYNDIG1L, HMGA2, CCDC122, TPP2, CIRBP, ERI3, COX8A, TMEM163, TOPORS,
MEST, GNA13, PTCH2, CEND1, NCALD, PRSS8, TMEM14C, ELL2, RSPRY1, TXNL4B, EME1, LONRF1, FZD8, CEP126, AMPD3, C15orf61, ST3GAL5, MLLT11, ZNF212, LRRN3, CCDC80, DNAJC18

Decreased expression (162):
MEOX2, SYNPO, COMMD7, ATRIP, SPEF2, CYP3A5, MSS51, GSG1L, PRSS53, ACSL6, MFAP4, CD19, ATP12A, SHD, MFSD2B, ADAMTS3, PZP, GUCY2F, FGF23, FOXJ1, ADAMTSL4, IRF7, CD70, IQSEC3, SLC17A7,
TP53I3, SFXN3, H4C11, CRYL1, CCDC85A, PCSK1, TSGA10IP, ALDH1A1, SLC16A8, DPY19L2, TMEM86B, CKMT1A, PCDHGA12, C19orf84, UTF1, FOXRED2, GNS, PIGW, TUBB2B, HEATR4, POFUT3, KLHL15, ELOVL2, DLGAP1, TRIM11,
UBE2W, CYB5R5, GMPPB, NEK5, LIPT1, SMOX, BCCIP, GABRB3, TRAPPC14, CDHR3, JMJD1C, GPC6, ZNF888, BOK, SLC8A2, MCM3, NDUFV2, MRPL24, ZNF570, TASOR2, PINLYP, BBS4, PDK1, SHPK, AP3D1,
FOXN3, CLPSL2, NFS1, PLXNA2, MRM2, RTCA, SAAL1, PPP3CA, GPR139, FOXO1, ZNF470, TIGD7, ZNF723, BCL11A, PHF21B, ZSCAN25, PRRG2, GTF2IRD2, RGS14, CRYBB1, RAP1GAP2, LYAR, COX18, NQO2, AKIRIN1,
BCAP29, EVA1A, ATP5F1B, SLC13A4, KDM2B, POLR2H, RPTOR, ADCY2, ETV5, SLC37A3, NPIPB5, MAGEA4, SERTAD3, RAB20, ACSBG1, EMC1, PSMB2, NUCLEOLIN, TMEM132B, KLHDC3, TERF1, LRRC2, CEBPZOS, SLC39A10, GALNT13,
DSEL, KRT10, GUCA1A, TSC22D3, DPPA4, PIEZO1, PPIC, NCK1, SHISA4, ZNF416, FOXA3, PXMP4, CHCHD3, SLC43A1, USP9X, KRT7, ENOX1, MTCH2, OTUB2, VWA5B1, SPACA6, SLC16A3, TRAPPC8, LLPH, ROBO2,
COL6A1, PKMYT1, ARHGEF17, MYBBP1A, FIBP, ALG1, TNFRSF12A, NAA10, OAZ1, VPS4A, DNAJC11, CYB561
